Organism: Homo sapiens
Source: CM4AI KOLF21J CRISPRi Gene Perturbation Atlas, Harmonizome

Up-regulated genes (217):
SPAG8, CIDEA, EIF4E, GJC2, FBXL8, IP6K3, TACR2, ASAH1, GGTA1, P2RX1, OR56A5, NIPSNAP3B, HES3, TCEA3, UBE2Q2, SNX11, AMER2, TMA7B, DLX3, CHRFAM7A, PPM1M, MYL10, SLC5A1, HYAL2, CLNK,
CPA4, LDHC, LMOD2, VCX3A, OPRD1, EDN1, MGAM2, FGF9, ZNF703, MYF6, SELPLG, IL1A, CX3CL1, NANOS2, CHRNA6, GPR62, C9orf43, SPINK4, ECM1, TTR, GALNT5, GABRA6, SLC25A23, LGI1, CD163,
AOC1, DND1, SLC2A2, ALX4, SLC22A13, ISM2, CDHR5, CRELD2, PTP4A1, FOXD1, RGS4, CFAP299, DEFB134, FAM120AOS, KCNK4, SSTR3, GPRC5A, HLA-DRB1, HYDIN, UTS2R, MEIG1, LST1, CLEC3A, SMLR1, C5orf58,
GBP6, FAM177A1, TAS2R13, PRSS50, ST18, CDSN, SIK2, SYTL4, H2BC17, KCNA5, SRPK3, GMNC, ZNF316, DYNAP, ERICH6, DRD3, LAIR1, RAG1, STK31, TNFRSF14, GDPD4, IL19, GALNTL6, ANKRD22, CALR3,
COMP, CD34, C2CD4B, MIP, OR2A7, GCSAM, SMARCE1, CYP2A6, PGM5, MYCT1, TIMM21, SPATA25, DIPK2B, TAF6, NPIPA8, ASAH2, GAB3, SEL1L2, PDYN, ASCL1, WEE2, PHLDA2, DEFB124, GATA3, EVPL,
MRPL44, EFCAB5, CA5A, PRM1, NME5, C16orf54, THEM5, ZC2HC1B, AQP9, EMD, CNTNAP4, CHODL, MORN1, FOXN1, ITK, EGR2, FAM9B, GPX1, KCNK7, TRIM67, SLC30A5, DCTN5, HIF3A, ABCG5, ATP2B2,
HHEX, LOXL4, HAL, SLCO2B1, ARC, DIO1, CREB3L3, NLRP7, C20orf96, SERTM2, TMPRSS11A, SPINT2, OTP, PCDHGA4, FOXC2, BHLHA9, BFSP2, IFNAR1, SERPINB9, CIDEC, FAM228A, CALCA, P2RY8, WIPI1, SLC39A5,
MEOX1, GRIN3A, MYO1A, P2RY10, GALR3, NYX, GALNT2, RNF113B, SIM2, TNFSF4, PCDHA3, MMP28, LRRC38, HBEGF, KIF12, HMMR, PAPOLB, BMP8B, SLC22A8, TRH, SPINK1, RGPD4, ZNF503, TNFRSF21, SPINT4,
ZNF557, PPP1R14C, GNAT2, NUP88, KCNT1, GOLGA6B, OXGR1, BPIFB1, RIN1, C1orf141, PRAP1, POU4F1, C11orf87, FOXA2, KIF1A, PRG4, CIMAP1D

Silenced gene: HNRNPD
